ACP1
Homo sapiens, Harmonizome dataset LINCS L1000 CMAP CRISPR Knockout Consensus Signatures

acid phosphatase 1, soluble. The product of this gene belongs to the phosphotyrosine protein phosphatase family of proteins. It functions as an acid phosphatase and a protein tyrosine phosphatase by hydrolyzing protein tyrosine phosphate to protein tyrosine and orthophosphate. This enzyme also hydrolyzes orthophosphoric monoesters to alcohol and orthophosphate. This gene is genetically polymorphic, and three common alleles segregating at the corresponding locus give rise to six phenotypes. Each allele appears to encode at least two electrophoretically different isozymes, Bf and Bs, which are produced in allele-specific ratios. Multiple alternatively spliced transcript variants encoding distinct isoforms have been identified for this gene. [provided by RefSeq, Aug 2008] (NCBI Entrez Gene Database, 52)

Link: https://ncbi.nlm.nih.gov/gene/52
Set type: gene perturbation
Association: gene-gene associations by differential expression of gene A following perturbation of gene B
Measurement: gene expression by L1000 assay

Increased expression (250):
BAMBI, SCG5, G0S2, KRT7, CNPY3, XIC, MCOLN1, AMIGO2, HMGCS2, NELL2, FOXG1, SCGB2A2, FXYD5, PIP, SLC25A6, INHBA, GAPDH, GAL, EPCAM, KRT17, STC2, SPOCK1, KIF5C, PDGFA, NKX2-2,
HSPH1, RHOB, PLPP2, SERPINA1, EGR1, CAMK2N1, CX3CR1, DLK1, ATP6V0E2, HES1, CHAC1, SIRT3, PTN, NUSAP1, GLIPR1, TOX, BTF3P11, NPTX2, ERGIC3, TNFSF10, CCN2, SOX9, CDCA4, C3, CYB561,
CCN3, CD9, POLR2D, HSPA1A, HSPA8, PXDN, DMAC2L, SLC38A1, COMP, HLA-DRA, MT1F, KRT14, ENPP1, SERPINA5, GBP2, HSPA6, CD44, REEP5, COL6A2, MDK, SC5D, TMT1A, GUCY1A1, VAV3, AHCY,
SLPI, GDF15, SLC39A14, PCSK1, ERP29, TGFBI, VLDLR, TSPAN13, RNPS1, LRRC15, JMJD6, LEF1, TMEM87A, DNAJC1, NAT1, LAMB3, CLDN7, DNAJC12, TCL1A, GAP43, SPINT1, CPNE1, RNF128, FKBP11, LMO2,
THBS2, PRKAR2B, RFX5, CTSA, SCN3A, PDIA6, ALCAM, ID3, ABAT, FGF13, POSTN, ZNF395, GPRC5A, RCAN1, RAB40B, SDC2, FBXO2, KLF2, TSC22D1, GALNT2, IPO7, GCHFR, ARID4A, SYT1, PCSK1N,
HLA-DPA1, PRDX2, CADM1, CD74, RCBTB1, DYNLT3, TRAF3IP2, OAT, PTTG1IP, HSPB1, SGCE, WEE1, CDK14, DDRGK1, BSG, PLK1, ELL2, DNAJC6, UGT2B28, PSD3, BANP, SGCG, BIN1, DNAJA1, ITM2C,
KIT, FABP7, SDF2L1, TCTA, ACAN, FLT3, IQGAP2, SCGB1D2, DNTT, PMEPA1, HOXA10, VGF, PRSS8, GEM, RAP1GAP2, SDC4, TIMM17B, LMAN2, FN1, SCRG1, CGRRF1, TNC, SLC27A3, TWIST1, URM1,
PIGT, SLC2A1, INA, NLGN4X, STC1, STEAP1, TMEM243, PPBP, CA2, TPBG, KRT5, YWHAQ, DDIT3, RRM2, BEX4, HMMR, ALDH3B2, HIGD2A, CDKN2A, SH3YL1, SARAF, MEF2C, ALB, QPRT, ATF3,
PROM1, ZNF195, TPP1, TCF4, PACSIN2, SERPINI1, IL1A, RGS16, ALOX5, ZHX2, ANGPT1, CCK, HMGA1, DSE, SEPTIN9, CNTN1, CPB1, CLDN3, LTF, C9orf78, GRN, KRT19, UPP1, LY75, H2AC8,
GRP, BIK, DKK4, BCAT1, SCGB2A1, TMOD1, SNX7, UCHL3, CNIH1, MAGED2, ZMYND8, GCC2, CRLF1, DNAJB9, CAB39, HTRA1, AGA, SERHL2, CLGN, DKK1, CHGB, SCAND1, CD151, FBN2, SLC25A13

Decreased expression (250):
RPS4Y1, CEACAM6, EIF5A, HPGD, COL5A2, CREG1, HOPX, LAMP3, HSPB8, CEACAM5, IGFBP2, SRGN, IFI44L, CYP4B1, RASSF2, CXCR4, CYCS, ADAMDEC1, CASP2, GPNMB, RPS6KA2, SUPV3L1, EIF1AY, ADIRF, PPP1R3C,
LTBP1, SFTPA2, MGLL, SEMA3C, IGFBP5, PLN, WWTR1, MDFIC, NETO2, IFI6, RTN3, IFI44, PLA1A, NTS, NR2F1, SFTPC, ELANE, PLS3, SLC16A4, SLC16A6, EGFL6, EREG, FMO2, BEX3, EXPH5,
ATP10B, DMBT1, FKBP5, LGR4, SFTPD, CD52, PRG2, DMXL2, SPRY1, MPO, WLS, ACOT9, TFPI, PAPSS2, DVL3, AKR1B10, TCN1, ZNF185, HERC5, DDX3Y, HERC6, PRAME, LAMA4, GREB1, KRT2,
ATP2B4, FZD1, LGALS13, MTMR11, HSD11B2, RNASE1, NUPR1, AOC3, CELSR2, STON1, DDX60, S100P, ADGRL2, DDX42, S100A9, MID1, NID1, ANKRD27, PMP22, TGM2, KDM5D, CPA3, DCN, ALDH1A1, CD36,
HMG20A, LXN, KLK11, FLRT3, PLA2G7, LCP2, WT1, RGS1, LSM5, GJA1, PBX1, COPG1, VCL, HEPH, MAF, DES, SCD5, PDHX, SLC6A8, ZMIZ1, NPM3, CELF2, SLC26A2, RTN2, SFRP4,
NXF3, PFKFB3, NQO2, CAV2, RNASE2, AHNAK, EMP3, PKD2, TBX2, SERPINB4, EML1, GALC, ORC1, NOTCH2, ABLIM1, ACAD8, ARHGAP6, CITED2, RAB23, GCNT3, PCP4, VPS28, DSC2, CPM, CCDC92,
RAB11FIP1, BCL2A1, SFTPB, CA4, FSTL1, IL1R1, CLIP1, CCL20, CFD, CYBB, CLC, TMEM164, EDNRA, KRT1, SRSF1, COX7B, ZDHHC11, CTSG, PIEZO1, NPRL2, EIF4G1, PTGER4, ID4, PDZD8, EMX2,
PALLD, PTP4A1, DUSP1, CAVIN2, CELSR1, PTP4A3, ATP11B, CRABP1, GALNT12, NDNF, SELENOW, TM7SF2, HOXA5, MDM2, SERPINB3, CNN1, CASP10, NIT1, SLC16A1, GSTA4, OLFM4, SERPINB1, VWF, EHD2, LGALS4,
LIG1, DDHD2, ZNF512B, CDH5, ATP2A2, VIM, TLR4, TCEAL9, CEACAM1, DAPK1, TFEC, ZBTB20, MX2, CSF2RB, ZFPM2, CSAD, STT3A, CALD1, DMD, CRNN, IARS2, FNBP1, KRT6A, COL3A1, SLC24A3,
KCNN4, KRT13, S100A12, SKIC8, ARHGAP29, ADARB1, PREP, DHRS9, GIMAP6, CD320, GSE1, JUP, SCD, CRYBG3, LCP1, BRD2, SMG7, CLDN5, NELL1, PLS1, CUTC, KDR, ENPEP, CSTA, NREP
